Organism: Homo sapiens
Source: CM4AI KOLF21J CRISPRi Gene Perturbation Atlas, Harmonizome

Up-regulated genes (236):
ACTL7A ACTR3 ACY3 ADAM18 ANGPTL6 ANKRD20A1 ANXA10 ANXA13 AOC1 APOBEC4 AQP8 ARHGEF39 ARMH2 ASB4 ASB9 ASCL1 ASCL5 ASGR2 ASXL2 ATP6V0E2 ATXN1L BMP3 BNIP5 C17orf113 C1orf54
C5orf46 CAD CARNS1 CATSPERH CCDC15 CCDC174 CCDC9B CCNI2 CCNJ CCR4 CD300LF CD79A CDK10 CHRM1 CHRNA4 CHRNB3 CIB4 CIBAR2 CIMIP7 CLDN22 CLDN34 CLDN6 CLDN9 CLNK CNN3
CNTNAP4 COX7B2 CPA4 CPSF4L CRYAA CTRB1 CYP3A4 CYP4F12 DBX2 DCT DEFB106B DEFB109B DEFB135 DMBX1 DNAH12 DNAH3 DPRX DRAP1 DUX4 DYNLRB2 DYTN EDN1 EGFLAM EMP1 EMP2
FAM156B FBXL22 FBXO40 FGB FGF6 FNDC8 GAD2 GALNT15 GBP4 GC GCSAML GIMAP4 GIPC3 GLUD2 GNAT3 GOLGA7B GOLGA8Q GRAPL GRIPAP1 GRM6 H2AC11 H2BC13 H2BC3 H3C1 HEY1
HNF4A HOPX HTR1F IFNE IGFALS IL12A IL26 IL7R ILF3 INTS1 IRAG2 IRX1 KCNA2 KCNA7 KHDC3L KLK7 LGALS4 LGI1 LPA LRGUK LRRC10B LRRC15 LRRC75A LRRN4 MAGEA12
MLANA MNS1 MRC1 MRGPRX3 MRPL41 MTMR8 MTNR1B MUC17 MUC19 MYL4 NACA2 NCK1 NDUFS8 NFIX NKX6-2 NPC1L1 NTRK2 OR13G1 OR14A16 OR4F17 OR52N1 OR56A4 OTOP2 OTOP3 PACRG
PAMR1 PATE4 PAX3 PBOV1 PCDH8 PCLAF PGAP4 PGR PIP PITPNM3 PKD2L1 PLA2G4D PLA2G5 PLEKHG7 PLIN1 POLR2B POU4F3 PPEF2 PRB1 PSKH2 PTGDR PTGS2 RANBP3L RBM22 RERGL
RGS19 RGSL1 RIBC1 RIMBP3C RNASE9 RNF112 ROPN1B RPRD2 RSKR SACK1A SDC2 SEC14L3 SEC23B SERPINE1 SHISA8 SLC17A2 SLC30A10 SLC36A2 SLC6A1 SLC6A2 SMIM43 SMLR1 SMPD1 SNRNP200 SPAAR
SPATS1 SPEM1 SPINK13 SPMAP2 SPTBN5 STMN4 STPG2 SWI5 SYNE3 TAF15 TARBP2 TBC1D8B TBX10 TCF7 TECTB TEF TEKT5 TERB2 TIMM13 TM4SF20 TMEM191B TMEM217 TMEM276-ZFTRAF1 TNXB TPSB2
TRAK1 TRHR TUBAL3 UBQLNL UEVLD USP37 WDR64 WFDC5 XCL1 ZBP1 ZIC4

Silenced gene: ERCC6
